Organism: Mus musculus
Source: Enrichr library RNAseq Automatic GEO Signatures Mouse
Set type: genes differentially expressed between conditions of a GEO RNA-seq study

Up-regulated or higher (250):
Chm, Slc16a3, Stat6, Gabra6, Zfp59, Mrps17, Dync2i2, Spry1, Prkra, IL1F9, Atp6-ps, Mcm6, Gm44965, Prdx2, Gm6594, Gm12669, Rnf38, Jmjd7, Hunk, Psma6, Gm12537, Mrto4-ps2, Hs3st5, Ltbp1, Cenpe,
Eva1c, Fgf10, Tekt2, Gm5148, Rpl34, Naa12, H2bc4, Colec12, Cemip, Adcyap1, Plcxd3, Prim2, Ccl28, Catsperg1, Zfp617, Dynlt1a, Taf9, Gm6166, Rgmb, Mybpc1, Padi2, Hmox2, Hdhd2, Maoa, Cmpk1,
Pnkp, Ttc5, Arl16, Cdk1, Fst, Ess2, Polm, Gpr34, Tmpo, Kpna2rt, Klf6, Kank2, Gm10409, Kcnd2, 9430038I01Rik, Acadvl, Zic1, Dcxr, Apoo-ps, Gng4, Clic1, Gm28661, Rsad1, Psmd13, Brinp3,
Ndufs7, Nudcd2, Mtpap, Etfrf1, Pcdhac1, BC002163, Rps6ka1, Mtch2, Hemk2, Mis18a, Gm3252, Ppt1, Alcam, Dhrs7b, Vcf2, Tchh, Cbln1, Nbl1, GM21967, 6330549D23Rik, Col9a2, Hectd3, Glra2, Psma5, Tnfsf13b,
Sephs2, Ufsp2, Gm5898, Neil1, Gm10163, Gm15195, Mctp1, Gm15784, Acmsd, Timm23, Zfp983, Gpc2, 1700003E16Rik, Mrpl44, Eif2b1, Cnpy4, Gm10406, Cdh15, Thtpa, Selenoo, Gm21092, B4galt4, Arhgap8, Tmem72, Gm6969,
Tph1, Hdac1-ps, Nudt17, Id4, Gabra5, Eno1b, Idi1-ps1, Zfp874a, Gm2974, Gm13882, Ifi213, Emc9, Mars1, Hagh, Cibar1, Gapdh, Slc35e4, Rgs9bp, Dctn3, Neurod1, Duxbl1, Pla2g4b, Ddit4l, Tmed2b, Nae1,
Dhtkd1, Zfp273, Rita1, Grm4, Spryd7, Bmp1, Gm3362, Grin3a, Khnyn, Tbc1d17, Mroh7, Ngdn, Atp4a, Gm3222, Stard3nl, Hprt1, Gm6882, Zfp1003, Txndc9, Dbh, Ralyl, Gm2897, Psma7, Zfp362, Erich1,
Rpl5, Lyz2, Trmt9b, Acbd4, Cdh18, Cdh8, Grin2c, Slitrk4, S100a9, Appl2, Rgcc, Pcdhb8, Gm4735, Gm28036, Apex1, Pnma1, Fancg, Gm3696, Dcdc2c, Fgf14, Pdpn, Suclg1, Cdh9, Lrrtm4, Egfl7,
GM20499, Ndufaf5, Gm43580, Plcd3, Tmem50a, Rbks, Rpl35a, Adrm1b, Oxct1, Comp, Gm5855, Sost, Gm17538, Tbx2, Ncapg, Nop10, Gm12397, Nup37, Nr1i3, Ipp, Gm14421, Ogfr, Mrps34, Cntn6, Get3,
Patj, Pgls, Creb3l3, Slc22a6, Ppihl, Hba-a1, Nasp, Cnpy1, Stmn2, Edar, Clcnka, Gm14412, Sirt7, Izumo4, Alg1, Trnau1ap, Ltbp2, Wif1, Gm3020, Cldn34c1, Hopx, Xpa, B3galt2, Ca8, Csnk2a1-ps3

Down-regulated or lower (249):
2900026A02Rik, 4933415A04Rik, AA415398, Acp5, Adora1, Ak5, Akap5, Aldh4a1, Amotl1, Anxa11, Apbb2, Arhgef19, Arhgef2, Arl15, Atp2a1, Atp2b4, Banp, Bcr, Blnk, Bltp3a, C1qb, Ca12, Cacna1h, Cacnb3, Calhm2,
Camk1d, Camk1g, Camk2n1, Camkk2, Capza1-ps1, Ccdc24, Ccdc6, Ccdc63, Ccdc88b, Ccdc88c, Cckbr, Cd82, Cda, Cdh22, Cdk17, Cdk5rap1, Cep85, Chd9, Chrna4, Chrnb3, Chst15, Cish, Cited4, Clec16a, Clmn,
Cnbd2, Cnksr2, Cpne5, Cpne9, Crb3, Crocc, Cx3cl1, Cyfip2, Cyld, D430019H16Rik, Dapk1, Ddhd1, Disp3, Doc2a, Dsg2, Dsp, Dusp18, Dysf, Eif4g3, Emc1, Entrep2, Hlf, Epor, Ets2, Eya3,
Fabp5, Fmo1, Fos, Galnt10, Gan, Gca, Gdf7, Gimap9, Glipr2, Gm10243, Gm11189, Gm12696, Gm13835, Gm13889, GM20388, Gm21168, Gm28635, Gm3005, Gm3468, Gm5436, Gm5900, Gm7862, Gm7887, Gm9821, Golm1,
Gpd1, Gpr12, Gpr26, Gpr68, Gse1, Gsg1l, Gvin2, Hmgn2, Hp1bp3, Hrh3, Hrk, Htr1d, Hydin, Incenp, Iqschfp, Jakmip1, Jph4, Junb, Kcnh3, Kcnip2, Kcnq3, Kdm6a, Kdm7a, Kif17, Kif1b,
Klhl3, Kmt5a, Krt77, Lamtor3l, Laptm5, Lemd1, Lingo4, Lzts1, Mast3, Matn2, Med8, Medag, Metrnl, Mgat5b, Mphosph9, Mrtfb, Mul1, Mybpc3, Myh7, Myh9, Mylk3, Myo18a, Myo1b, Myo5b, Nav2,
Ncan, Ndufs5, Necab3, Net1, Nhsl2, Arc, Nol4l, Npas4, Nptx1, Ntn5, Oprd1, Otof, Paqr7, Parvb, Pcdh8, Pcolce2, Pcsk1, Pde1b, Pde8b, Pdyn, Pfkl, Pitpnm3, Plekha5, Plekhg1, Plk5,
Plxnd1, Pnma2, Pnma8b, Pom121, Ppfibp1, Prkcg, Prkg2, Prr12, Ptbp3, Ptgfrn, Ptk2b, Ptp4a2, Pzp2, Rasal1, Rasgrp2, Rbm20, Rbms3, Rflnb, Rgl1, Rgs14, Rhbdl3, Rilpl1, Rims3, Rnaseh2b, Rph3a,
Rpl10-ps3, Rpl17-ps5, Rpl34-ps1, Rpl35a-ps2, Rpl35a-ps3, Rpl35a-ps4, Rpl35a-ps6, Rreb1, Scd1, Scn5a, Scube3, Sh2d5, Sh3pxd2a, Shisal1, Sipa1l1, Slc16a10, Slc24a4, Slc29a1, Slc39a14, Slco2a1, Smad3, Smoc2, Smpd3, Smpdl3b, Smurf1,
Sort1, Spata13, Sptbn5, Ssbp3, Stim2, Stum, Synm, Syt14, Syt17, Sytl2, Tgtp1, Tln2, Tmem222, Tmem254, Trak2, Trp53i11, Trpc7, Tspan18, Vstm2l, Vwa3a, Wnt4, Zc2hc1a, Zfp46, Zmynd8

Gene set: Kdm6A Deficient Brains Mice GSE81251 1
Study: GSE81251
